Compound: sulfadoxine
Species: Homo sapiens
Database: DSigDB
Evidence: expression signature from Connectivity Map microarrays

Down in MCF7 cells (2):
- CFDP1 (chromatin remodeling protein CFDP1)
- LINC00273 (long independently transcribed non-coding RNA 273)

Down in PC3 cells (3):
NPM3, APP, TAF15
